Young Astrocyte-Enriched Genes In Mouse Cortex PMID23954174
Mus musculus, Enrichr library HDSigDB Mouse 2021

Study: PMID:23954174
Set type: gene signatures collected for Huntington's disease research
Resource: https://www.hdinhd.org/

Genes (292):
Akap6, Cyfip2, Wdr24, Snd1, Rrm2, Scn5a, Tpbg, Clcn6, Gstz1, Dnai2, Amph, Gstm4, Fndc5, Tmem106c, Taok3, Sfrp4, Ctnna2, Rbp1, Spred2, Spc25, Fsd1, Nnat, Mgrn1, Hebp1, Dpf1,
Impg1, Tceal5, Cdkn2c, Emid1, Scrn1, Rasl10b, Mrpl35, Mia, Mta2, Ugdh, Aldh4a1, Tmem107, Polr1d, Elp4, Cadm4, Cpxm1, Psmb3, Dynll2, Hr, Rgcc, Pde4dip, Maob, Cd164l2, Tmco6, Slc14a1,
Lmo1, Rhpn1, Slc25a44, Itfg2, Dab1, Slc35a2, Coq4, Hsd17b10, Arpc4, Yjefn3, Lix1, Btd, Gpt, Fam24b, Cnpy3, Rundc3a, Fuz, Spred1, Camk2n2, Hpx, Smarca1, Cnih2, Atp6v0d1, Naa38, Ndufa3,
Ccne1, B3gat1, Hspb6, Tceal3, Abhd1, Chl1, Lrp11, Gng3, Higd2a, Fbxw8, Clip3, Crmp1, Pkp3, Colq, Ddr1, Mims2, Tm7sf2, Slc43a2, Mns1, Trrap, Tecr, Meg3, Ndn, Dlg4, S100a16,
Fmc1, H3c13, Ipo13, Mapk1ip1l, Tmem121, Ppfia3, Lrrc24, Sdf2l1, Gsto2, Hspbp1, Prss56, Rnft2, Lrp4, Tafa5, Slc12a9, Dcakd, St8sia1, Ctxn1, Rcc2, Rprd1a, Nme5, Lin52, Fzr1, Smpd3, Fgfrl1,
Drc4, Shisal1, Hunk, Smarcc1, Ttbk1, Scg5, Tmem198, Erbb2, Plch1, Bricd5, Magi1, Dhrsx, Rtn1, Apoc3, Dbi, Evl, Cgref1, Tm9sf4, Anxa6, Nrg1, Drc1, Slc25a25, Antkmt, Ttc5, Gdap1l1,
Dnajc14, Mgat5b, Iqsec2, Acad9, Morn2, Arl6ip1, Abhd8, Srebf2, Dpy19l3, Cdo1, Aco1, Tmprss11b, Apc2, Ift122, Cd38, Noxo1, Grin3a, Pqbp1, Cdipt, Birc5, Arf3, Aplp1, Galnt4, Zbtb18, Hadha,
Zkscan2, Flywch2, Mapk8ip2, Ctsa, Carhsp1, Erlin2, Slc25a1, Etnk2, Clptm1, Tet2, Kdm4a, Plekho1, Camkmt, Nol12, Uhrf1, Stmn3, Sgsm2, Lman2l, Timm8b, Atp2b2, Baalc, Mt3, Tbc1d12, Rassf2, Entr1,
Igsf3, Canx, Scrg1, Aspscr1, Cideb, Rnd2, Ctsb, Polr2g, Fcho1, Adra2a, Rac3, Gfap, Eif4g1, Pomt2, Meak7, Extl2, Gfra1, Nfs1, Cox6b2, Chst3, G6pc3, Ovol2, Wasf1, Tbcel, Dap3,
Oscar, Samd10, Chchd5, Scg2, Mccc2, Rrp9, Bcl7a, Lrig2, Col9a2, Fbxl18, Sema5b, Lamtor1, Ppp1r14c, Cdca7, Clpb, Bex1, Alg3, Bloc1s2, Fkbp8, Alyreffm7, Mcm9, Dtx3, Samd14, Cmtm7, Satb1,
Cd300lg, Adra1b, Gabbr1, Gpx8, Coq8b, Cck, Decr1, Vangl2, Tbccd1, Trappc8, Tox3, Tmem9, Nr2c2ap, Ptprf, Elf5, Selenow, Dad1, Bbs1, Ptges2, Lcat, Bco2, Lyrm4, Slc30a6, Tmem218, Pacrg,
Ppp2r5d, Fam216a, Acap3, Marcksl1, Map3k5, Tmem17, Cd44, Dlg1, Slc2a6, Lrrc57, Chst7, Igsf21, Cfap126, Orai1, Cybrd1, Heph, Apba3
